# Htt Dependent Genes In Mouse MEFs GSE11139

Organism: Mus musculus
Source: Enrichr library HDSigDB Mouse 2021
Set type: gene signatures collected for Huntington's disease research
Resource: https://www.hdinhd.org/

Genes (326):
Ddx50 Cnn2 Fbxo38 Trib1 Rbx1 Cfap53 Slc35a5 Max Tbx19 Clip1 Mx2 Gpx4 Ap3s1 Rspo3 Fkbp1b Tbc1d21 Lmntd2 Msl1 Diaph2 Rplp2-ps1 Pkd1l2 Nipsnap3b Sap18 Stox1 Fahd1
Mapk6 Slc25a38 Cnr1 Vcf1 Rassf5 Chst5 Cbx8 Nmt2 Bmp2k Dnajc8 Pln Gmcl1 Zfyve1 Dao Luc7l3 Lpcat1 Ddx39b Kctd20 Fyttd1 Psma6 Gpatch8 Dennd6b Slc25a30 Nxnl1 Gykl1
Bcan Dync1h1 Dmtf1 Pcdha11 Wdr62 H3c13 Emilin3 Ereg Bcl2l2 Nin Entr1 Tubgcp3 Pcdha9 Dpysl2 Rpl27a Rad23a Noxo1 Slc7a4 Usf2 Cyp1b1 Tspoap1 Cyth1 Nme7 Crisp4 Tbx6
Ppp6r3 Lrrc25 Scml2 Lum Myot Svil Gsx1 Map2k6 Ntn4 Traf6 Gjb6 Gdpgp1 Kctd18 Cxxc1 Fam161b Bmper Unc119b Disp1 Lrriq1 Jrk Rundc1 Eed Dvl3 Cdc42se2 Kif21a
Cep192 Slc24a2 Cd276 Crybb1 Ncoa4 Fkbp2 Tgfb2 Ccdc184 Pld2 Ostf1 Cdkl3 Tasl Lsm12 Cylc1 Zwilch Slc38a4 Pigm Myo5b Usp5 Shc1 Cdk2 Haus1 Cdc37 Aqp7 Rab11fip2
Creb3l3 Snu13 Islr2 H2az2 Glg1 Rai1 Phactr1 Gpc5 Srek1 Tmem128 Crh Plaat3 Nprl3 Sdha Lox Pacc1 Ergic3 Wdr35 Pin4 Man2c1 Dctn4 Piezo2 Rbfox1 Efhc2 Gnb1l
Itga5 Tlr2 Kif1b Pdgfb Cfd Bmp1 Tcf21 Cap1 Cacna1g Samm50 Gabarapl2 Arhgef25 Snrpd1 Prps2 Cidea Fech Lamp5 Ptpdc1 Grin3b Celf4 Rgma Poli Eef1g Rps6ka2 Vcan
Asph Clk4 Ccdc32 Mcm9 Gsta13 Opalin Map3k7cl Tacc1 Krtap5-24 Fjx1 Atrx Bpifa2 Commd10 Olfm1 Abhd3 Pde1c Gdf1 Hykk Ankrd34b Wdr13 Entpd6 Azi2 Ammecr1 Tsc22d2 Pak5
Mgat4c Otop1 Rptn Adamts8 Edem1 Siva1 Bcl3 Armcx1 Ppargc1b Mtdh Hsp90aa1 Trappc6b Kif15 Zrsr2-ps1 Foxb2 Apob Arf5 Ankrd12 Gja1 Cacna1f Marchf6 Gmppa Galnt11 Pde6d Pcnt
Nkrf Thsd7b Aire Dtymk Fzd1 Tfpi Pkdcc Dleu7 Atp8a2 Itgb6 Foxa1 Mpzl1 Saxo6 Kcnc3 Kdm4a Cdkn2a Slc17a8 Use1 Rab11b Prrc1 Gdi2 Wdr45b Sptbn1 Ern1 Tm9sf3
Cetn3 Rab18 Eral1 Tram1 Pxdc1 Crtap Dtna Stk32b Dab2 Cdk16 Mrps18c Ada Phlpp1 Clcn4 Wnk4 Ccdc117 Neurl3 Hhip Cd79a Tmem50b Zmynd19 Gja8 Hnrnpa1 Epc1 Slc2a2
Cdc34 Fam227a Bdkrb2 Fam219b Fam133b Mrpl4 Atp6v1c1 Fchsd1 Vdac3 Bcs1l Rrp1 Tfam Fxn Clk1 As3mt Cyth4 Mtbp Slurp2 Tpgs2 Emc8 Plpp5 Txndc15 Nfib Rnf125 Wtap
Csf1 Tnrc18 Bcl6b Csn3 Angpt1 Cpne1 Etv1 Slc27a2 Hsd17b1 Tcap Arhgef16 Mcoln1 Cdh23 Rbfox2 Rgs10 Fcrl5 Pin1rt1 Rnf166 Derl1 Cacnb3 Vdac2 Cabyr Rfx5 Fbxl14 Rev1
Nod1

Study: GSE11139
